# NKAP

Organism: Homo sapiens
Source: Harmonizome dataset CM4AI KOLF21J CRISPRi Gene Perturbation Atlas
Set type: gene perturbation
Association: gene-gene perturbation associations by differential expression of gene A following perturbation of gene B
Measurement: gene expression by RNA-seq

NFKB activating protein. This gene encodes a protein that is involved in the activation of the ubiquitous transcription factor NF-kappaB. This protein is associated with the the histone deacetylase HDAC3 and with the Notch corepressor complex, and it thereby acts as a transcriptional repressor of Notch target genes. It is also required for alphabeta T cell development. A related pseudogene has been identified on chromosome X, while a related and intronless retrocopy, which has an intact CDS and may be functional, is located on chromosome 6. [provided by RefSeq, May 2010] (NCBI Entrez Gene Database, 79576)

Increased expression (87):
TAFA1, ECSCR, CNTNAP5, MYBPC2, MTERF2, FAM194C, RGPD8, LGI4, RASSF9, WDR81, DNAH7, NTNG2, AHNAK, STAR, FHIP2A, DNAI4, RIPOR3, CLDN11, ZNF222, DUSP3, HIVEP3, CASKIN2, PPM1F, EXOC3L2, HEMK1,
NRBP2, EBF1, CCDC74B, PSMB9, ZNF546, KBTBD3, SCD5, PCED1A, SPATA12, SNAP91, CLEC4A, RPRM, SULT2B1, LSM7, AK5, YARS1, PHETA1, TRMT61B, LRRC8E, ABCA3, NUDT12, SLC16A13, SLC25A6, PRPF39, PSMB2,
SEC61B, PXYLP1, NRBP1, ILRUN, PNPLA5, SPINK8, MLPH, PHF11, GABRR3, NUDT13, SULT4A1, ACTN1, UBE2L3, ZNF175, SRM, ITM2B, TUBA1B, TMEM106B, RAB6A, CCN1, KIF13B, CTSC, CACNG8, RAMP2, KANK1,
CPSF6, PRKCSH, C11orf58, ARFGAP2, PCOLCE2, ANP32B, EIF4A1, RHBDD1, BDP1, CREB3L4, LEPROTL1, PABPC1L

Decreased expression (146):
- PNKP (polynucleotide kinase 3'-phosphatase)
- MAD2L1BP (MAD2L1 binding protein)
- SENP1 (SUMO specific peptidase 1)
- AGAP6 (ArfGAP with GTPase domain, ankyrin repeat and PH domain 6)
- BORA (BORA aurora kinase A activator)
- TRIM11 (tripartite motif containing 11)
- ZFP14 (ZFP14 zinc finger protein)
- PTDSS1 (phosphatidylserine synthase 1)
- SVIP (small VCP interacting protein)
- FMN2 (formin 2)
- SH3GLB1 (SH3 domain containing GRB2 like, endophilin B1)
- KIAA0753 (KIAA0753)
- URB2 (URB2 ribosome biogenesis homolog)
- AGMAT (agmatinase (putative))
- ZNF700 (zinc finger protein 700)
- RILPL1 (Rab interacting lysosomal protein like 1)
- PDK3 (pyruvate dehydrogenase kinase 3)
- TLNRD1 (talin rod domain containing 1)
- CNNM4 (cyclin and CBS domain divalent metal cation transport mediator 4)
- SLC1A6 (solute carrier family 1 member 6)
- ZNF189 (zinc finger protein 189)
- TSPAN33 (tetraspanin 33)
- DTX4 (deltex E3 ubiquitin ligase 4)
- RAB6B (RAB6B, member RAS oncogene family)
- FPGS (folylpolyglutamate synthase)
- GATB (glutamyl-tRNA amidotransferase subunit B)
- CISD3 (CDGSH iron sulfur domain 3)
- NDRG3 (NDRG family member 3)
- NAA40 (N-alpha-acetyltransferase 40, NatD catalytic subunit)
- CTNNA1 (catenin alpha 1)
- AP1G1 (adaptor related protein complex 1 subunit gamma 1)
- KIF11 (kinesin family member 11)
- ACSBG1 (acyl-CoA synthetase bubblegum family member 1)
- FAH (fumarylacetoacetate hydrolase)
- TMEM14A (transmembrane protein 14A)
- N4BP3 (NEDD4 binding protein 3)
- GALNT8 (polypeptide N-acetylgalactosaminyltransferase 8)
- TSC2 (TSC complex subunit 2)
- ZNF484 (zinc finger protein 484)
- RFTN1 (raftlin, lipid raft linker 1)
- ST8SIA1 (ST8 alpha-N-acetyl-neuraminide alpha-2,8-sialyltransferase 1)
- FOXRED2 (FAD dependent oxidoreductase domain containing 2)
- ALDH1B1 (aldehyde dehydrogenase 1 family member B1)
- CCDC71 (coiled-coil domain containing 71)
- PCSK6 (proprotein convertase subtilisin/kexin type 6)
- PPFIA4 (PPFI scaffold protein A4)
- PLOD3 (procollagen-lysine,2-oxoglutarate 5-dioxygenase 3)
- CHRDL1 (chordin like 1)
- PXK (PX domain containing serine/threonine kinase like)
- NSMF (NMDA receptor synaptonuclear signaling and neuronal migration factor)
- TRIP4 (thyroid hormone receptor interactor 4)
- ZNF429 (zinc finger protein 429)
- SSH1 (slingshot protein phosphatase 1)
- FSD1 (fibronectin type III and SPRY domain containing 1)
- CELSR1 (cadherin EGF LAG seven-pass G-type receptor 1)
- SLC30A9 (solute carrier family 30 member 9)
- KIAA0930 (KIAA0930)
- EGLN3 (egl-9 family hypoxia inducible factor 3)
- SPEN (spen family transcriptional repressor)
- RTN1 (reticulon 1)
- ANOS1 (anosmin 1)
- USH1C (USH1 protein network component harmonin)
- IFT22 (intraflagellar transport 22)
- TELO2 (telomere maintenance 2)
- CTSB (cathepsin B)
- KDM6B (lysine demethylase 6B)
- TFB1M (transcription factor B1, mitochondrial)
- ZBTB41 (zinc finger and BTB domain containing 41)
- CASP9 (caspase 9)
- NDST2 (N-deacetylase and N-sulfotransferase 2)
- C2orf42 (chromosome 2 open reading frame 42)
- ANKRD24 (ankyrin repeat domain 24)
- PLCG1 (phospholipase C gamma 1)
- TRABD2B (TraB domain containing 2B)
- TMUB2 (transmembrane and ubiquitin like domain containing 2)
- ACSS2 (acyl-CoA synthetase short chain family member 2)
- FMO4 (flavin containing dimethylaniline monoxygenase 4)
- SEMA4A (semaphorin 4A)
- SDR42E1 (short chain dehydrogenase/reductase family 42E, member 1)
- PIP5K1C (phosphatidylinositol-4-phosphate 5-kinase type 1 gamma)
- PUS10 (pseudouridine synthase 10)
- YPEL2 (yippee like 2)
- CCDC200 (coiled-coil domain containing 200)
- PABIR3 (PABIR family member 3)
- CEP15 (centrosomal protein 15)
- MAGEH1 (MAGE family member H1)
- ARAF (A-Raf proto-oncogene, serine/threonine kinase)
- CXCL12 (C-X-C motif chemokine ligand 12)
- HLA-DRA (major histocompatibility complex, class II, DR alpha)
- ZNF605 (zinc finger protein 605)
- STARD8 (StAR related lipid transfer domain containing 8)
- NCLN (nicalin)
- THSD7A (thrombospondin type 1 domain containing 7A)
- FBXO24 (F-box protein 24)
- RNF180 (ring finger protein 180)
- SYT12 (synaptotagmin 12)
- DPCD (deleted in primary ciliary dyskinesia homolog (mouse))
- REDIC1 (regulator of DNA class I crossover intermediates 1)
- CCSAP (centriole, cilia and spindle associated protein)
- HDAC6 (histone deacetylase 6)
- RIMS3 (regulating synaptic membrane exocytosis 3)
- RANBP17 (RAN binding protein 17)
- FILIP1 (filamin A interacting protein 1)
- WDR41 (WD repeat domain 41)
- ZFPM2 (zinc finger protein, FOG family member 2)
- MAP3K5 (mitogen-activated protein kinase kinase kinase 5)
- SETD3 (SET domain containing 3, actin N3(tau)-histidine methyltransferase)
- PNPO (pyridoxamine 5'-phosphate oxidase)
- ZNF768 (zinc finger protein 768)
- CCDC178 (coiled-coil domain containing 178)
- TCF19 (transcription factor 19)
- SLC25A53 (solute carrier family 25 member 53)
- ARHGAP21 (Rho GTPase activating protein 21)
- TRIM21 (tripartite motif containing 21)
- AK9 (adenylate kinase 9)
- MMP9 (matrix metallopeptidase 9)
- TRPM4 (transient receptor potential cation channel subfamily M member 4)
- SEC31B (SEC31 homolog B, COPII component)
- JMY (junction mediating and regulatory protein, p53 cofactor)
- DNAJB12 (DnaJ heat shock protein family (Hsp40) member B12)
- CDYL2 (chromodomain Y like 2)
- RASIP1 (Ras interacting protein 1)
- DCLRE1A (DNA cross-link repair 1A)
- TMEM214 (transmembrane protein 214)
- CDKN2AIP (CDKN2A interacting protein)
- ZNF616 (zinc finger protein 616)
- ZSCAN25 (zinc finger and SCAN domain containing 25)
- B3GALNT1 (beta-1,3-N-acetylgalactosaminyltransferase 1 (Globoside blood group))
- SNCG (synuclein gamma)
- HAUS2 (HAUS augmin like complex subunit 2)
- FBXO48 (F-box protein 48)
- CYLD (CYLD lysine 63 deubiquitinase)
- ZNF844 (zinc finger protein 844)
- GCC1 (GRIP and coiled-coil domain containing 1)
- PLK2 (polo like kinase 2)
- ABCA7 (ATP binding cassette subfamily A member 7)
- ABCA2 (ATP binding cassette subfamily A member 2)
- IKZF2 (IKAROS family zinc finger 2)
- SPR (sepiapterin reductase)
- PRELID2 (PRELI domain containing 2)
- GALR1 (galanin receptor 1)
- KLHDC8B (kelch domain containing 8B)
- AGFG2 (ArfGAP with FG repeats 2)
- PKIB (cAMP-dependent protein kinase inhibitor beta)
- SEC24C (SEC24 homolog C, COPII component)
- LRRC37A (leucine rich repeat containing 37A)
